# estradiol_human_endometrial cancer cells_GSE56946_ligand:220

Organism: Homo sapiens
Source: Enrichr library Ligand Perturbations from GEO
Set type: genes differentially expressed after treatment with a ligand
Resource: http://www.ncbi.nlm.nih.gov/geo/

Up-regulated or higher (231):
ACAT2, ADRA2C, AHCY, ALDOA, ANAPC11, APRT, ARL6IP4, ARPC3, ASNS, ATF4, ATP5F1E, ATP5MG, ATP5PO, AURKAIP1, BAD, BIRC5, BTBD6, C12orf57, C15orf61, CBX3, CCDC97, CCT3, CD63, CHCHD2, CHMP2A,
CLPP, CNPY2, COA3, COL18A1, COX14, COX6A2, COX7C, CTDSP1, CUTA, DDAH2, DDR1, DDT, DDX54, DUSP23, EBP, EEF1B2, EEF1D, EIF1, EIF3H, EMG1, ENO1, ENTREP3, EPOP, ERBB2, FAM162A,
FANCG, FASTK, FAU, FBL, FDX2, FDXR, FLJ22184, GAA, GADD45GIP1, GAPDHP62, GCN1, GGA1, GLB1, GPC1, GPI, GPX1, GRN, GSTM3, GSTP1, GUSB, H2AX, H4C3, HEBP1, HMBS, HMGN2P46,
HOMER3, HPS6, HSF1, HSP90B1, HSPE1, HYPK, IER2, IER5, IFITM5, INAFM1, JMJD7, KRT19, KRT8, KXD1, LAGE3, LGALS1, LOC440461, LSM7, MANF, MAPT-AS1, MARS1, MDK, MGST3, MIF, MRPL41,
MRPL51, MRPS18B, MRPS24, MRPS34, MVK, MZT2B, NAA38, NAPRT, NCAPG, NDUFA8, NDUFB6, NDUFB8, NDUFB9, NDUFS7, NELFE, NMB, NME3, NOP53, NPM3, NR1H3, NUP62, OAZ1, PAGR1, PALM2AKAP2, PAM16,
PFN1P2, PIGT, PIMREG, PKP3, PLAAT3, POLD1, POLR2E, POLR2H, POLR2L, POP7, PPP1R14B, PPP1R35, PRDX4, PRDX5, PRDX6, PRR5, PRR7, PSAT1, PSMB4, PSMB5, PSMD3, PSMD4, PSME2, PYCR1, QSOX1,
RAB34, RABAC1, RANBP1, RANGRF, REEP2, RNH1, RPA3, RPL13A, RPL23, RPL36, RPL36A, RPL37, RPL38, RPL7, RPLP0P2, RPLP1, RPLP2, RPS13, RPS14, RPS15, RPS15A, RPS16, RPS17, RPS20, RPS27,
RPS27A, RPS29, RPS2P32, RPS3, RPS8, RTRAF, S100A10, S100A13, S100A6, SAT2, SDF2L1, SELENOH, SELENOW, SERF2, SF3B5, SLC16A3, SLC39A13, SNORA78, SNRPG, SPATA2L, SRP14, SSR2, SYNGR2, TADA3, TBCA,
TIMM13, TIMM8B, TK1, TKT, TM7SF2, TMEM106C, TMEM121, TMEM125, TMEM132A, TMEM184B, TMEM205, TMEM208, TRAPPC4, TRMT112, TUBA1B, TUBB4B, TUFM, TXNDC17, UBA52, UBB, UBL5, UBXN1, UQCC3, UQCR10, UQCRC1,
UQCRQ, UROD, USP39, VAMP8, VPS28, YIF1A

Down-regulated or lower (369):
ABLIM1 ACOT13 ACTB ACTG1 ALG5 ANAPC16 ANKK1 ANXA2 ANXA2P1 ANXA5 AP3D1 APLP2 ARL6IP1 ATN1 ATP10B ATP1A1 ATP1B3 ATP5F1A ATP5MC2 ATP5PB ATP5PF ATP6V0A1 ATP6V0B ATP6V0C BASP1
BBC3 BCAM BEST1 BHLHE23 BRI3 BTF3 BTF3P11 C19orf73 C1orf174 C1QBP CACNA1E CALM2 CASKIN1 CBX7 CCNB1 CCND1 CCNI CCT5 CCT6A CCT7 CCZ1B CD4 CD81 CDH1 CDH24
CDK2AP1 CDKN3 CEACAM21 CEBPA CHMP4A CHSY1 CKS2 CLTA CLTC COPB2 COPS5 COPS6 COX7A2 COX8A CRTC1 CSTB CTRB2 CYP51A1-AS1 DAZAP2 DBI DDOST DDX1 DDX47 DDX5 DKC1
DLGAP3 DNAJA1 DNAJB11 DNASE1L1 DNM1P35 DRD4 DROSHA DYNC1H1 DYNLL1 DYNLT1 EBPL ECHS1 EDARADD EEF1A1 EEF1G EIF3C EIF3I EIF3M EIF4A1 EIF4G1 EIF4G2 EIF4H EMC7 EMP1 EN2
EPCAM ERH EXOC3L2 FADS1 FAM131C FAM193B FBXL17 FDFT1 FDPS FGF3 FHIT FKBP2 FOXQ1 FSTL1 FTH1 FTHL17 FTL GALR3 GAPDH GAR1 GGT6 GLI4 GNAS GNG11 GPR150
GPR153 GRB2 GSTO1 GTF3A GTF3C6 H2AZ1 H3-3A H3-4 H3-5 H3C1 H3C13 H3C3 H4C13 H4C2 HCN2 HCN4 HDAC1 HEBP2 HES7 HLA-F-AS1 HMGB3 HMGN1 HMGN2 HNRNPA1 HNRNPA1L2
HNRNPA2B1 HNRNPC HNRNPD HNRNPF HNRNPM HOXA3 HS2ST1 HSD17B2 HSPA8 HSPB1 IARS1 IFITM2 IFITM4P IGFBP2 ILDR1 IQSEC2 JTB KIAA2012 KLF16 KRT18 LAPTM4A LAPTM4B LCE1A LCE1C LCE1D
LCE3E LCE5A LDHA LDHB LINC00304 LINC01278 LINC02076 LOC100130152 LOC644936 LRP3 LSM1 MACROH2A1 MAGEA12 MAGEA2B MCM6 MDH1 MICOS10 MMADHC MMP17 MORC2 MORF4L1 MPC2 MRFAP1 MRFAP1L1 MRPL20
MRPL22 MRPS15 MT1A MT2A MYL12A MYL12B MYPOP NAA20 NACA2 NDUFA3 NDUFAF8 NDUFB10 NDUFC1 NDUFS5 NDUFV2 NEUROG1 NEUROG3 NIBAN2 NME2 NOP10 NSUN2 NUCLEOLIN NUDT5 OGFR OSTC
P4HB PABPC1 PARK7 PARP1 PARP10 PCBP1 PCNA PCSK1N PDCD6 PDIA4 PDIA6 PGK1 PIEZO1 PIM3 PKN2 PLK2 PODXL POLR2G POMP POU3F3 PPDPF PPM1G PPP2CB PPT1 PRC1
PRDX1 PRNP PSMA2 PSMA6 PSMC1 PSMD14 PTMA PTMS PTTG2 RAB5IF RCOR2 REPIN1 RNF187 RPA1 RPL10 RPL10L RPL11 RPL12 RPL13AP3 RPL14 RPL17 RPL19 RPL19P12 RPL21 RPL22L1
RPL23A RPL26 RPL3 RPL30 RPL31 RPL32 RPL35A RPL37A RPL39 RPL4 RPL5 RPL6 RPL7A RPL9 RPLP0 RPS12 RPS19 RPS23 RPS24 RPS25 RPS2P45 RPS3A RPS4X RPS5 RPS6
RPS6P6 RPS7 RPSA RPSAP52 SAMM50 SEC11A SEC61B SEM1 SF3A2 SH3BGRL3 SIK1 SKIC8 SLC2A14 SLC35E4 SLIRP SMARCC2 SND1 SNHG5 SNRNP200 SNRPF SNX7 SOX1 SPSB4 SRPRA SRSF3
SSRP1 SSU72 STMN1 STRAP SUB1 SYCE1L TBC1D10B TCP1 TFRC THEM5 THOC3 TIMM17A TMBIM6 TMEM158 TMEM175 TMEM258 TMEM59 TMSB4X TNRC18 TOMM5 TPD52L1 TPI1P2 TPM1 TPSG1 TRABD2B
TUBA1A TUBA3D TUBA4A TXN TXNL1 U2AF1 UBC UQCRH VHL VIM WDR45B WLS YWHAB YWHAG YWHAQ ZBED3 ZFAND6 ZFPM1 ZNF579

Study: GSE56946
